Organism: Homo sapiens
Source: Enrichr library LINCS L1000 Chem Pert
Set type: genes differentially expressed after treatment with a drug or compound
Resource: https://clue.io/

Up-regulated or higher (50):
- ADGRG6 (adhesion G protein-coupled receptor G6)
- AGTR1 (angiotensin II receptor type 1)
- AKR1B1 (aldo-keto reductase family 1 member B)
- AKR1B10 (aldo-keto reductase family 1 member B10)
- ALDH1A1 (aldehyde dehydrogenase 1 family member A1)
- ANGPT1 (angiopoietin 1)
- APOD (apolipoprotein D)
- BAG1 (BAG cochaperone 1)
- CCN2 (cellular communication network factor 2)
- COLEC12 (collectin subfamily member 12)
- CXCR4 (C-X-C motif chemokine receptor 4)
- CYP1B1 (cytochrome P450 family 1 subfamily B member 1)
- DHRS3 (dehydrogenase/reductase 3)
- DLK1 (delta like non-canonical Notch ligand 1)
- DRC9 (dynein regulatory complex subunit 9)
- FABP4 (fatty acid binding protein 4)
- FCGBP (Fc gamma binding protein)
- GABRP (gamma-aminobutyric acid type A receptor subunit pi)
- GADD45B (growth arrest and DNA damage inducible beta)
- H1-2 (H1.2 linker histone, cluster member)
- HBP1 (HMG-box transcription factor 1)
- KLHL21 (kelch like family member 21)
- KLHL24 (kelch like family member 24)
- KRT15 (keratin 15)
- LXN (latexin)
- MAOA (monoamine oxidase A)
- MT1M (metallothionein 1M)
- NT5E (5'-nucleotidase ecto)
- P4HTM (prolyl 4-hydroxylase, transmembrane)
- PAPSS2 (3'-phosphoadenosine 5'-phosphosulfate synthase 2)
- PDCD4 (programmed cell death 4)
- PIK3IP1 (phosphoinositide-3-kinase interacting protein 1)
- PROM1 (prominin 1)
- PTCH1 (patched 1)
- RARRES1 (retinoic acid receptor responder 1)
- RBPMS (RNA binding protein, mRNA processing factor)
- RGCC (regulator of cell cycle)
- RNASE4 (ribonuclease A family member 4)
- SIK1 (salt inducible kinase 1)
- SLC35F2 (solute carrier family 35 member F2)
- SNHG32 (small nucleolar RNA host gene 32)
- SPP1 (secreted phosphoprotein 1)
- SYNE2 (spectrin repeat containing nuclear envelope protein 2)
- TBX3 (T-box transcription factor 3)
- TFPI (tissue factor pathway inhibitor)
- TLE4 (TLE family member 4, transcriptional corepressor)
- TMT1A (thiol methyltransferase 1A)
- TSC22D3 (TSC22 domain family member 3)
- WEE1 (WEE1 G2 checkpoint kinase)
- YPEL5 (yippee like 5)

Down-regulated or lower (26):
AGT, CCND1, CEBPA, CEMIP, CPE, CXCL13, CXCL9, EXOSC4, FCHO1, FOLR1, GBP1, GPNMB, HSPA1A, IL1B, MICAL2, NDUFC2, NFE2, ODC1, PHLDA1, PLVAP, POLR1C, PRSS2, PTPRC, RFC2, SERPINB2,
WDR3

Gene set: LJP005 MCF10A 3H-torin-2-0.12
